Set: BRD-K23875128_Rho kinase inhibitor III [rockout]_NCIH2073_6.0_h_10.0_um
Species: Homo sapiens
Database: Harmonizome dataset LINCS L1000 CMAP Signatures of Differentially Expressed Genes for Small Molecules
Set type: small molecule perturbation
Association: gene-small molecule associations by differential expression of gene following small molecule perturbation
Measurement: gene expression by L1000 assay

Increased expression (81):
1060P11.3, ACSL1, ADRB2, AEBP1, AGT, AKAP13, AQP1, AQP3, AREG, ASRGL1, BCL6, C3, CA12, CAV2, CFH, CP, CPD, CPM, CRIP1, CYP3A5, DDIT4, ELOB, EMP1, EZR, F3,
FAM107A, FBXO11, FGF9, FKBP5, FOXO1, FOXO3, GADD45B, GLUL, GRB14, HAL, HOMER2, HOXC6, IL1R2, KIAA0040, KLF9, MAOA, MAOB, MAPT, MBNL1, MFAP5, MGLL, MSMB, MSX1, MT1E, MT1M,
MT1X, NFKBIA, NNMT, NPY1R, PDLIM1, PDZK1, PER1, PI3, PRG2, PRKAG2, RGS1, RGS2, SERPINE1, SLA, SLC26A2, SLC37A4, SLC3A1, SLC46A3, SLPI, SSR3, TFPI, TIMP3, TIPARP, TMEM176B, TSC22D3,
TXNIP, VAMP8, VCAN, VGLL1, ZBTB16, ZFP36

Decreased expression (97):
ACAA2, ADI1, AP1S2, ARHGAP29, ARL4C, BAMBI, BCL2A1, BTG3, CALML5, CCL2, CCL8, CDH11, CEACAM5, CEMIP, CEP15, CHST1, COL6A3, COL9A2, COLEC12, CPB1, CX3CR1, CXADR, CXCL10, CXCL11, CXCL12,
CXCL8, CXCL9, CYP1B1, DDX10, DEGS1, DOCK10, DUSP4, EFHD2, EFS, ENPP1, EPB41L3, FLRT2, FN1, FOSL1, GATA6, GBP1, GBP2, GCH1, GCLM, GDF15, GRB10, GRK5, GSTM3, HBEGF, HK2,
HMOX1, HNMT, ICAM2, IER3, IGKV1-5, IGL, INSIG1, ITPR1, ITPRID2, JCHAIN, KCNJ2, LIMCH1, LYPD1, MAPK13, MARCKSL1, MDK, MMP12, MYO10, NFE2L3, NQO1, NR0B1, NR4A2, NTRK2, NVL, PBX1,
PDE4B, PDGFRA, PHLDA2, PIP, PLXNC1, PTGS1, RNF128, RNF43, SCGB1D2, SERPINI1, SLC7A11, SMAD3, SPART, SPOCK1, SQSTM1, SRC, SRGN, TM4SF1, TMEM158, TOX3, TRIB2, VTCN1
